# Epristeride

Organism: Homo sapiens
Source: Enrichr library Proteomics Drug Atlas 2023
Set type: proteins whose abundance changes after treatment with a compound
Resource: https://www.nature.com/articles/s41587-022-01539-0

Up-regulated or higher (140):
ACAP3, ADGRG6, AGFG2, AIF1L, AMD1, AMPD1, ANKRD22, ARHGEF7, ARMCX5, ATF1, ATG12, BMP1, CABLES1, CBARP, CCDC138, CD9, CDA, CENPH, CEP57, CILP2, CINP, CMC1, CMPK2, CPA4, CYP2U1,
DNAJC5, DONSON, DTX2, E2F3, EED, EEF1AKMT1, ELAC1, EREG, ERVK3-1, F2RL1, F3, FBXL3, FBXO31, FBXW5, FGFR4, GPBP1, GPBP1L1, GPN3, GSE1, HIPK1, INPP4B, IQCB1, LASP1, LCOR, LRFN3,
LRRK1, MAP3K20, MAPKAP1, MAST2, MAZ, MDM2, MED19, METAP2, METTL6, MEX3C, MID2, MIMS1, MKRN3, MLLT6, MON1A, MPDZ, MTF1, MUTYH, MVB12B, NAPEPLD, NDUFA8, NF1, NFE2L3, NIN, NPHP4,
NSUN3, NUDT15, NXT1, ODC1, OSBP2, PIAS2, PLEKHO2, POLR2I, POMP, PPHLN1, PRMT8, PRR3, PSEN2, RAB20, RABIF, RIOX1, RMI2, RNF126, RPL26, SAMD12, SATB2, SCAPER, SELENOT, SENP5, SERF2,
SLC15A4, SLC26A2, SLC27A3, SLC31A1, SLC49A4, SLC9A1, SOX13, SP140L, SPAG17, SREBF2, SS18L1, STK11, STK17A, STK35, SUCO, SYDE1, TCF7L2, TFAP4, TFCP2L1, TMCO4, TMEM64, TPGS2, TRAK2, TRAM2, TRIR,
TSC22D2, TTC17, TXNDC15, USP19, VDAC1, VEZF1, VMA21, WNK2, ZBTB43, ZBTB5, ZFAND2A, ZFP36L2, ZFP64, ZNF22, ZNF700

Down-regulated or lower (144):
- ABCA13 (ATP binding cassette subfamily A member 13)
- ADIRF (adipogenesis regulatory factor)
- ALG6 (ALG6 alpha-1,3-glucosyltransferase)
- ANAPC16 (anaphase promoting complex subunit 16)
- ANKRD2 (ankyrin repeat domain 2)
- ANKRD24 (ankyrin repeat domain 24)
- ANKRD39 (ankyrin repeat domain 39)
- ATE1 (arginyltransferase 1)
- ATP6V1F (ATPase H+ transporting V1 subunit F)
- B2M (beta-2-microglobulin)
- BDP1 (BDP1 general transcription factor IIIB subunit)
- C7 (complement C7)
- CALB2 (calbindin 2)
- CALM2 (calmodulin 2)
- CAMTA2 (calmodulin binding transcription activator 2)
- CAPNS1 (calpain small subunit 1)
- CCDC77 (coiled-coil domain containing 77)
- CD82 (CD82 molecule)
- CDK18 (cyclin dependent kinase 18)
- CHCHD4 (coiled-coil-helix-coiled-coil-helix domain containing 4)
- CHKB (choline kinase beta)
- CLCN3 (Cl-/H+ antiporter 3)
- CLGN (calmegin)
- CLK2 (CDC like kinase 2)
- CLN3 (CLN3 lysosomal/endosomal transmembrane protein, battenin)
- CNIH4 (cornichon family member 4)
- CPVL (carboxypeptidase vitellogenic like)
- CRADD (CARD and death domain containing adaptor protein)
- CTDNEP1 (CTD nuclear envelope phosphatase 1)
- CTTNBP2 (cortactin binding protein 2)
- CUL7 (cullin 7)
- CYB5B (cytochrome b5 type B)
- CYTH1 (cytohesin 1)
- DBI (diazepam binding inhibitor, acyl-CoA binding protein)
- DCAF10 (DDB1 and CUL4 associated factor 10)
- DNAH1 (dynein axonemal heavy chain 1)
- DOCK9 (dedicator of cytokinesis 9)
- DOHH (deoxyhypusine hydroxylase)
- DPY19L2 (dpy-19 like 2)
- DPY30 (dpy-30 histone methyltransferase complex regulatory subunit)
- DST (dystonin)
- DTNB (dystrobrevin beta)
- DZIP3 (DAZ interacting zinc finger protein 3)
- EIF4EBP2 (eukaryotic translation initiation factor 4E binding protein 2)
- FAM185A (family with sequence similarity 185 member A)
- FAR2 (fatty acyl-CoA reductase 2)
- FGFBP1 (fibroblast growth factor binding protein 1)
- FKBP1A (FKBP prolyl isomerase 1A)
- FKTN (fukutin)
- FOSL2 (FOS like 2, AP-1 transcription factor subunit)
- FURIN (furin, paired basic amino acid cleaving enzyme)
- GALNT5 (polypeptide N-acetylgalactosaminyltransferase 5)
- GATD1 (glutamine amidotransferase class 1 domain containing 1)
- GID8 (GID complex subunit 8 homolog)
- GMPR (guanosine monophosphate reductase)
- GON7 (GON7 subunit of KEOPS complex)
- GPANK1 (G-patch domain and ankyrin repeats 1)
- GRAMD2B (GRAM domain containing 2B)
- HSBP1 (heat shock factor binding protein 1)
- HYPK (huntingtin interacting protein K)
- ITGB1 (integrin subunit beta 1)
- KDELR1 (KDEL endoplasmic reticulum protein retention receptor 1)
- KIF3C (kinesin family member 3C)
- KLC1 (kinesin light chain 1)
- KLHDC2 (kelch domain containing 2)
- KLHL22 (kelch like family member 22)
- KMT2B (lysine methyltransferase 2B)
- LRFN1 (leucine rich repeat and fibronectin type III domain containing 1)
- LSM10 (LSM10, U7 small nuclear RNA associated)
- LSM3 (LSM3 homolog, U6 small nuclear RNA and mRNA degradation associated)
- MARCHF6 (membrane associated ring-CH-type finger 6)
- MCF2L (MCF.2 cell line derived transforming sequence like)
- MED8 (mediator complex subunit 8)
- MGST3 (microsomal glutathione S-transferase 3)
- MYO1G (myosin IG)
- MYPOP (Myb related transcription factor, partner of profilin)
- NDFIP2 (Nedd4 family interacting protein 2)
- NDRG2 (NDRG family member 2)
- NEK4 (NIMA related kinase 4)
- NFYA (nuclear transcription factor Y subunit alpha)
- NRBP2 (nuclear receptor binding protein 2)
- NUCB1 (nucleobindin 1)
- NUCB2 (nucleobindin 2)
- PAFAH1B2 (platelet activating factor acetylhydrolase 1b catalytic subunit 2)
- PALM3 (paralemmin 3)
- PBX3 (PBX homeobox 3)
- PIGH (phosphatidylinositol glycan anchor biosynthesis class H)
- PIP4P2 (phosphatidylinositol-4,5-bisphosphate 4-phosphatase 2)
- PKD2 (polycystin 2, transient receptor potential cation channel)
- PMF1 (polyamine modulated factor 1)
- POLR1D (RNA polymerase I and III subunit D)
- POLR2M (RNA polymerase II subunit M)
- POLR3H (RNA polymerase III subunit H)
- PRR36 (proline rich 36)
- PTMA (prothymosin alpha)
- PTPRB (protein tyrosine phosphatase receptor type B)
- PUF60 (poly(U) binding splicing factor 60)
- RAET1G (retinoic acid early transcript 1G)
- RASAL1 (RAS protein activator like 1)
- RASSF5 (Ras association domain family member 5)
- RBM42 (RNA binding motif protein 42)
- RFXANK (regulatory factor X associated ankyrin containing protein)
- RNF6 (ring finger protein 6)
- RUNDC1 (RUN domain containing 1)
- RWDD2A (RWD domain containing 2A)
- S100A14 (S100 calcium binding protein A14)
- SEL1L3 (SEL1L family member 3)
- SERPINE1 (serpin family E member 1)
- SESN2 (sestrin 2)
- SH3BGRL2 (SH3 domain binding glutamate rich protein like 2)
- SIAE (sialic acid acetylesterase)
- SLC16A6 (solute carrier family 16 member 6)
- SLC25A52 (solute carrier family 25 member 52)
- SLC2A13 (solute carrier family 2 member 13)
- SLC30A7 (solute carrier family 30 member 7)
- STARD3NL (STARD3 N-terminal like)
- STX2 (syntaxin 2)
- STXBP6 (syntaxin binding protein 6)
- TACSTD2 (tumor associated calcium signal transducer 2)
- TIMM8B (translocase of inner mitochondrial membrane 8 homolog B)
- TIMP3 (TIMP metallopeptidase inhibitor 3)
- TMEM222 (transmembrane protein 222)
- TMEM41A (transmembrane protein 41A)
- TMSB10 (thymosin beta 10)
- TNFRSF21 (TNF receptor superfamily member 21)
- TPM1 (tropomyosin 1)
- TRIM7 (tripartite motif containing 7)
- TRMT10A (tRNA methyltransferase 10A)
- TTC39A (tetratricopeptide repeat domain 39A)
- TTC7A (tetratricopeptide repeat domain 7A)
- TTLL4 (tubulin tyrosine ligase like 4)
- TUBAL3 (tubulin alpha like 3)
- TULP3 (TUB like protein 3)
- TYSND1 (trypsin like peroxisomal matrix peptidase 1)
- VWDE (von Willebrand factor D and EGF domains)
- WDR20 (WD repeat domain 20)
- XBP1 (X-box binding protein 1)
- ZFAND3 (zinc finger AN1-type containing 3)
- ZFAT (zinc finger and AT-hook domain containing)
- ZFP36 (ZFP36 zinc finger CCCH-type)
- ZNF282 (zinc finger protein 282)
- ZNF646 (zinc finger protein 646)
- ZNF791 (zinc finger protein 791)
- ZSCAN26 (zinc finger and SCAN domain containing 26)
